Organism: Homo sapiens
Source: Enrichr library LINCS L1000 Chem Pert
Set type: genes differentially expressed after treatment with a drug or compound
Resource: https://clue.io/

Up-regulated or higher (47):
TADA3 ETF1 MAP3K12 CCR3 IDUA ZNF586 NREP DVL1 CENPC BMAL1 NTRK2 CRB1 LOC100508797 EML3 KPNA6 AURKA NR0B1 EPS15 ARSD BCL6 NR0B2 OGT BSPRY HNRNPF EI24
ITCH IL17RC KRT5 C6orf62 MAPRE3 GNRHR ITGB4 LHCGR KCND3 DPT IGHM ATP2B2 CTBP2 DICER1 HSP90B1 CORO1A MELK PLEKHH3 PHGDH HSPH1 IRS4 RBFOX1

Down-regulated or lower (46):
- ADAM28 (ADAM metallopeptidase domain 28)
- ADAMTS7 (ADAM metallopeptidase with thrombospondin type 1 motif 7)
- ALDH18A1 (aldehyde dehydrogenase 18 family member A1)
- ANO3 (anoctamin 3)
- APEH (acylaminoacyl-peptide hydrolase)
- ARHGEF18 (Rho/Rac guanine nucleotide exchange factor 18)
- ARID5B (AT-rich interaction domain 5B)
- ATP5F1D (ATP synthase F1 subunit delta)
- BABAM2 (BRISC and BRCA1 A complex member 2)
- BHMT (betaine--homocysteine S-methyltransferase)
- BICD2 (BICD cargo adaptor 2)
- BIRC3 (baculoviral IAP repeat containing 3)
- BTD (biotinidase)
- BTN2A2 (butyrophilin subfamily 2 member A2)
- CACNA1I (calcium voltage-gated channel subunit alpha1 I)
- CARMIL1 (capping protein regulator and myosin 1 linker 1)
- CCL17 (C-C motif chemokine ligand 17)
- CD7 (CD7 molecule)
- COX7C (cytochrome c oxidase subunit 7C)
- CPA2 (carboxypeptidase A2)
- CTRB2 (chymotrypsinogen B2)
- CYP2A7 (cytochrome P450 family 2 subfamily A member 7)
- DNAH3 (dynein axonemal heavy chain 3)
- DNAL4 (dynein axonemal light chain 4)
- DUSP4 (dual specificity phosphatase 4)
- FAM234B (family with sequence similarity 234 member B)
- FOXD2 (forkhead box D2)
- GP2 (glycoprotein 2)
- GTF2E2 (general transcription factor IIE subunit 2)
- GUCY1A2 (guanylate cyclase 1 soluble subunit alpha 2)
- HDGFL3 (HDGF like 3)
- HUS1 (HUS1 checkpoint clamp component)
- IGHM (immunoglobulin heavy constant mu)
- KDM3A (lysine demethylase 3A)
- MAGEB2 (MAGE family member B2)
- MAPKAPK2 (MAPK activated protein kinase 2)
- NUS1P3 (NUS1 pseudogene 3)
- PRPF18 (pre-mRNA processing factor 18)
- PSMD9 (proteasome 26S subunit, non-ATPase 9)
- RECK (reversion inducing cysteine rich protein with kazal motifs)
- TES (testin LIM domain protein)
- TOP2A (DNA topoisomerase II alpha)
- TP53BP1 (tumor protein p53 binding protein 1)
- TP53BP2 (tumor protein p53 binding protein 2)
- TRAM2 (translocation associated membrane protein 2)
- WASHC4 (WASH complex subunit 4)

Set: CPC014 HA1E 6H-BRD-K07061353-10.0
